Set: FER knockdown 96h HCC515
Species: Homo sapiens
Database: Enrichr library L1000 Kinase and GPCR Perturbations
Set type: genes differentially expressed after knockdown, knockout, mutation or overexpression of the named gene
Resource: https://clue.io/

Up-regulated or higher (300):
CASD1, SLC35C1, POLDIP2, RBM22, NPHS1, CFAP298, MZF1, CACNG1, PIEZO1, MAPKAPK2, ZBTB7C, FAM106A, ST6GALNAC2, TRGV5, SLC27A5, TLX1, ETFB, RARB, LOC100506571, TCTN3, ULK2, MTNR1B, TNNT2, CD40LG, NKX2-1,
KIF25-AS1, LIN37, GTF2H4, PEX10, KCNH4, ID2, CFAP410, IL16, EPHA4, GABRG2, KLK10, SRSF1, KLK13, CCIN, GPR45, MYOD1, PCDHGA9, MFSD11, POU3F3, IGF2R, ACTL7B, CHRND, GTF2E2, LFNG, UPK3A,
S1PR2, GAB1, HNRNPAB, DSC2, SYT2, HRH3, MYCN, CXCR3, SELL, CSNK1G1, PHKA1, PHOX2A, GJA8, NLGN3, PIGO, AGFG2, CASQ2, CD36, ZNF410, BID, PHAF1, PCBD1, TNK2, DNAJC24, DEF8,
GNL3LP1, LHX6, KEL, RIOK2, TCF3, PLCB2, ARSD, MRPS18B, CHRNB2, MCPH1, FBXW12, GABRR2, EPHB6, ZIC4, C2CD2L, PSKH1, MZT2B, KLF17P1, DVL2, RPS23, VPS53, CLDN17, HPS6, CACTIN, PIK3R2,
CRYBA4, RFX1, CCDC57, CXCR5, PIK3R3, ZBTB20, SLC39A8, NSMF, MAST2, ABCA12, GTF2F2, FGF6, NKAPD1, HDAC6, TBC1D12, FAM182B, FLJ42627, OR2H1, C14ORF56, HSPB1, BRF1, EBP, SHMT1, FNDC8, GOLIM4,
SPTLC2, OGA, THAP3, LDLRAD4, ERP44, DCXR, CKM, MTA1, KANSL3, TGM4, RPS15, CEP131, MAP4K1, PNPLA2, MVK, GALR2, PDE7B, POLL, MAN2A2, AVP, EMD, TMEM208, TCF4, HLA-DOA, INHA,
CYP2A13, NPM1, UFSP2, RASGRP2, TADA3, MAPK4, NRCAM, EXOSC8, CYTH3, FAM53B, IP6K1, TNFSF12, ESPN, DIP2A, CADM4, SETD1A, ZCCHC14, ZBP1, TBC1D9B, LENEP, ELK1, EML3, SLC26A6, MIR600HG, RAB35,
ERC2-IT1, SPN, ZNF721, TMEM222, BBX, MAML1, PCDHB12, ZNF446, GPR4, ZNF335, SCN2B, DNM2, PDIA5, ADISSP, SYT12, CASP10, TNNI2, PGM5, CCDC7, SGF29, RUNX1, HOXD9, EEF1AKMT2, SOS2, NADSYN1,
ST3GAL5, IL21R, TRIP6, RRM1, PLIN3, OXLD1, SUGP1, FOXK2, ULK4, ALDOA, NR2F6, PRF1, PRB3, ADAMTS2, ZFP64, ATPAF2, JRK, PRR11, SLC66A3, ZNF839, SLF2, ICA1, GPATCH3, SSTR3, TBL1X,
RPS3, SARAF, BOK, CYRIB, RPL23AP32, HYDIN, SDC1, VPS26C, DTX3, ARHGEF15, PAK1, ZNF253, HS6ST1, MAP6D1, HRC, RPP30, MAK16, HEATR1, CTSA, MYL4, PRMT2, GIT1, CX3CL1, ZSCAN2, PKM,
HTR6, PRR34, TRADD, SMG5, PCDHB11, ARSB, FDXR, MRPS12, FSCN2, SLC9A5, SH3GL1, GOLGA8G, MYO7A, FAIM, TEX261, DPP6, CLCA2, CDC42EP2, EIF3I, NR6A1, NFATC2IP, ZNF821, CAV3, NUP214, UBQLN4,
LIPE, SULT2B1, AAGAB, NKIRAS2, GUCY1A2, NDST1, ZNF419, ATF6B, PEX16, CLEC16A, RPL26, ZNF506, GLRX3, AMBRA1, HSP90B1, TEX13B, TUBA8, CYBC1, THOP1, DUSP26, SLC7A11, EGOT, HS3ST1, MYF5, HNRNPA3

Down-regulated or lower (300):
AANAT, ACAP2, ACO2, ACTR1A, ADGRL3, ADRA1D, AGBL3, AIFM1, AKAP6, AKAP9, AKR1C4, ANXA4, AP3B2, AP4E1, ARAF, ARHGAP29, ARR3, ATP2B3, ATP6V1B1, ATP6V1D, ATXN3L, BAGE, BCCIP, BCL9, BPESC1,
BRIX1, BTN2A3P, C21orf91, C9orf40, CA5A, CACNA1F, CATR1, CCDC121, CCDC144A, CCDC28A, CCR4, CCR9, CCS, CD3E, CDC14B, CDH8, CDKN2D, CDY1, CEPT1, CERNA1, CFAP43, CHRM4, CHRNB4, CLCA3P, CLCNKB,
CLTB, COX17, CPD, CRYBA2, CSRP1, CTAGE1, CYP7A1, DCAF6, DDOST, DELEC1, DLC1, DMC1, DMRT1, DNAI7, DPEP1, DPF3, DPH5, DSCC1, DUSP14, EBF2, EDEM3, ELMO1, ELMO2, EPB41, ERICH1,
ESPL1, EVI5, F2RL2, FAM13C, FAM184A, FAM20B, FBXO4, FGD1, FGF8, FOXA2, FOXM1, FOXRED2, FYN, GABARAP, GABRA3, GABRR1, GCM2, GLRA3, GMNN, GPATCH4, GPATCH8, GPR17, GZMA, H2AC16, H2BC11,
H2BC5, H3C1, H4C1, H4C8, H6PD, HBBP1, HCRTR1, HEXA-AS1, HIPK1, HNRNPA3P1, HOXB5, HPGDS, HS3ST3B1, HSPA4, HSPB6, ICOS, IER2, IFNA2, IFNA8, IKZF3, IL1RAPL1, IL3, INTS12, ITGB1, JPH3,
KANSL1L, KCNC3, KIF11, KIF1A, KIF24, KLHDC2, KLRB1, KPNA3, KRT18, KRT38, LAMA1, LARP7, LINC00328, LLPH, LOC100127886, LOC100130741, LOC1720, LOC400084, LOC51145, LOC57399, LPCAT3, LRIT1, LRP1B, LTBP4, LUC7L2,
MAGEB4, MAGI1, MAIP1, MAPK9, MARS1, MCF2L2, MCM6, MEPE, MGC13053, MGC4859, MIA2, MYH15, NDST3, NECTIN3, NEK1, NGRN, NIF3L1, NLRP3, NME8, NOX3, NSL1, NSUN7, NTNG1, NUP133, NUP54,
NXF3, OPRM1, OR2B2, OR2F2, OR2J2, OR2W1, OR3A2, OR7E19P, OSTM1, PAH, PAPOLB, PAPPA2, PCDHA2, PCDHA5, PDE6C, PDE6D, PDE6H, PHF24, PHKG2, PHLPP2, PIK3C2G, PLA2G3, PLA2R1, PLAGL2, PLTP,
POM121L2, POMGNT1, POU3F4, PPP2R5A, PPY, PRKY, PRLR, PRMT8, PRPH2, PSG2, PSG4, PSG6, PSMD4, PTBP2, PTH, PTTG2, PXN, RAB3GAP1, RAB9BP1, RABIF, RAD21L1, RAD54L, RBBP6, RBBP9, RBM12B-AS1,
RCL1, RFPL1, RFX3, RHBDD3, RNF17, RRN3, SAMSN1, SARS1, SGK2, SLC13A4, SLC19A3, SLC25A40, SLC38A10, SLC4A10, SLC5A5, SMG7-AS1, SMIM2, SMIM7, SOX1, SOX14, SPO11, SS18, SSTR1, STK4, SULT1A2,
SUV39H2, SYCE1L, SYNJ1, SYNJ2BP, TAAR3P, TACR3, TAF9B, TAS2R3, TDP2, TEX12, TGFBRAP1, THAP9, THNSL1, TIGD6, TIMM23, TLL1, TMBIM4, TMCO1, TMED7, TOP3A, TOX, TRAIP, TRIM33, TRMT13, TRMT44,
TTC39A, TTR, UBE2L3, UCP1, UMPS, USH2A, UST, VENTXP1, VPS45, WNT3, XRCC4, ZBTB33, ZBTB6, ZFR, ZKSCAN8, ZNF142, ZNF214, ZNF407, ZNF442, ZNF480, ZNF492, ZNF549, ZNF674, ZNF80, ZPR1P1
